Gene list: Exerts Stage-Dependent Pristane-Induced Lupus GSE140104 1
Species: Mus musculus
Database: Enrichr library RNAseq Automatic GEO Signatures Mouse
Study: GSE140104
Set type: genes differentially expressed between conditions of a GEO RNA-seq study

Up-regulated or higher (250):
2010315B03Rik, 2210017I01Rik, 2510009E07Rik, 4930523C07Rik, 6030458C11Rik, 6820431F20Rik, A130010J15Rik, A330044P14RIK, A430033K04Rik, Abca9, Abi3bp, Ccr9, Actn1, Adam12, AI182371, AI429214, AI481877, AI987944, Alcam, Als2cl, Ankrd49, Antxr2, Arglu1, Arhgef18, Arhgef3,
Arl4c, Art2b, Atp2b1, B230219D22Rik, Banp, BC025920, BC051019, Bclaf3, Bicdl1, Btla, CAAA01180111.1, Cand2, Cass4, Cat, Cbll1, Ccdc39, Ccdc66, Cd200r3, Cd55, Cep104, Cerkl, Cfl2, Chchd2l2, Cks1brt, Clec2i,
Clec4g, Ddx11, Dhx40, Dlx6, Dnm1l, Dnttip2, Dynlt1c, Ehbp1, Ehd3, Elf5, Epas1, Exosc10, Fam8a1, Fbxo5, Fgd4, Fgf2, Fgl2, Gal3st3, Gclc, Gimap8, Gm10653, Gm11346, Gm12889, Gm14324, Gm15481,
Gm16485, Gm19791, Gm28043, Gm28053, GM42688, Gm5711, Gm6483, Gm7334, Gpr146, Gpr82, Gvin-ps3, Heatr5a, Ifi203, Ift70a1, Ighv6-7, Igkj3, Il16, Il23r, Il7r, Inka2, Ints12, Irak3, Itga4, Kcnc1, Kcnj2,
Kdm1b, Klf3, L1cam, L3hypdh, Lactb2, Larp7-ps, Lcp2, Lrrc75b, Lrrc8e, Lsm11, Lztfl1, Mmab, Mroh2a, Ms4a4b, Ms4a6b, mt-Nd5, Mxra8, Myadm, Myo15b, Mzt1, Nipal1, Npy1r, Ntrk2, Nxpe4, Odad1,
Oscp1, P2ry10b, Palm3, Pank4, Papola, Papss2, Pcmtd2, Pde2a, Pde3b, Pde6g, Pdzrn3, Phactr4, Pik3r5, Pnma8c, Pnrc2, Prdm15, Mbp, Prkab2, Psip1, Pygo1, Rab39b, Rasa3, Rbm48, Rcor3, Recql,
Rfx2, Rhoh, Rnf13, Rnpc3, Rps10-ps2, Rps18-ps3, Rtf1, S100pbp, S1pr1, Scart1, Scart2, Scel, Sele, Selenop, Senp8, Septin7, Sgms2, Sike1, Slamf6, Slc16a5, Slc1a2, Slc24a1, Slc35a5, Slc6a18, Slfn9,
Smug1, Sorbs2, Sorcs2, Sox13, Sp3, Spag16, Spn, Srcin1, Ss18l1, St8sia1, Stat4, Stx5a, Surf6, Syap1, Tasor, Tbl1x, Tcf7, Tex9, Tia1, Tmem214, Tmem71, Tnfrsf26, Tom1l1, Tppp, Trav10d,
Trbj2-7, Trbv12-2, Tshz1, Tshz3, Ttc13, Ttc14, Tti1, Tubgcp3, Uba3, Vezf1, Vmn2r29, Vps26a, Vps29, Vps4b, Wdr77, Xpc, Zfp1002, Zfp143, Zfp160, Zfp260, Zfp386, Zfp397, Zfp40, Zfp433, Zfp456,
Zfp462, Zfp493, Zfp51, Zfp553, Zfp59, Zfp595, Zfp606, Zfp617, Zfp62, Zfp677, Zfp709, Zfp719, Zfp729b, Zfp874a, Zfp935, Zfp945, Zfp950, Zfp953, Zfp961, Zfp964, Zfp983, Zranb2, Zscan22, Zscan25, Zswim6

Down-regulated or lower (250):
A3galt2, Abhd12, Acbd6, Ccr10, Adam11, Adm, Afp, Aifm2, Apln, Arhgap24, Arhgef10l, Atp5f1e, Atp5mc3, Atp5po, Atp6v0a1, Bad, Bag3, Bbc3, Bscl2, Bspry, Bst2, Cacng8, Cadm3, Camp, Cbr2,
Ccdc117, Ccdc28b, Cd300e, Cebpe, Chchd2, Cks1b, Clec4b2, Colq, Coq4, Cotl1, Cox5b, Cox6a1, Cox8a, Coxfa4, Coxfa4l3, Crlf2, Cst3, Ctsg, Cuta, Cyba, Dbi, Dedd2, Disp2, Dmpk, Dnaja1,
Dnajb1, Gpt, Drap1, Dusp14, Dut, Ebi3, Ebp, Egr1, Eif4ebp3, Elane, Esrra, Fau, Fbl, Fcnb, Fis1, Fmc1, Fmo1, Fosb, Fscn1, Fzd1, Rgs16, Gdf15, Ggn, Gm10039, Gm10123,
Gm10175, Gm10243, Gm10309, Gm10335, Gm12191, Gm4332, Gm4459, Gm7336, Gm8203, Gm9625, Gpr137, Gpx4, H1f0, H2-Q2, H2-T7, H2ac19, H2ac25, H2aj, H2ax, Hebp2, Hes1, Higd1a, Higd2a, Hint1, Hmgn3,
Hpdl, Hspa1a, Hspa1b, Hspb1, Hsph1, Ifng, Imp3, Ighv1-56, Igkv12-44, Igkv3-3, Igkv4-79, Igkv4-90, Igkv8-19, Iglv2, Igsf8, Il12b, Immp2l, Isoc2a, Itm2c, Jchain, Jun, Khk, Krtcap2, Lcn2, Lrg1,
Lta, Ltf, Ly6a, Ly6d, Ly6g, Mcm3, Mef2b, Mif, Mrpl4, Mrpl41, Mrpl52, Mrpl53, Ms4a3, Msi1, Mt1, Mzb1, Naaa, Ndufa1, Ndufa11, Ndufaf8, Ndufb9, Ndufc1, Ngp, Nop10, Npm3,
Tec, Nuak2, Nutf2-ps1, Olfm4, Pex14, Phpt1, Pkmyt1, Pomc, Prdx5, Procr, Prtn3, Psmb6, Ptms, Ptov1, Ptpn18, Rag1, Rasgef1b, Rem1, Romo1, RP23-179K7.3, Rpl10a, Rpl11, Rpl13, Rpl15-ps3, Rpl18,
Rpl27-ps3, Rpl28, Rpl31, Rpl32, Rpl35a, Rpl35a-ps2, Rpl35a-ps3, Rpl35a-ps4, Rpl35a-ps6, Rpl36, Rpl37, Rpl37a, Rpl38, Rpl39, Rpl39-ps1, Rpl41, Rps10, Rps11, Rps12, Rps12-ps3, Rps13, Rps17, Rps18-ps6, Rps20, Rps21,
Rps27rt, Rtl8a, S100a8, S100a9, Scand1, Scn3a, Sdhaf1, Sec61b, Sem1, Serf2, Sgip1, Shisal1, Slc35h1, Slc39a11, Snrpc, Snrpd2, Snrpf, Sod1, Sp6, Spef1, Spred3, Srf, St14, Steap2, Syngr2,
Tecr, Timm17b, Tmem203, Tmem238, Tmem259, Tmem265, Tmsb10, Tomm6, Traf4, Tspo, Tuba1c, Tuba8, Txn1, Uba52rt, Unc119, Uqcr11, Uqcrq, Usp50, Vasp, Wdr83os, Xcl1, Zfp691, Zfp703, Zfp771, Znhit1
